Gene set: CPC006 RMGI 6H-px12-30.0
Species: Homo sapiens
Database: Enrichr library LINCS L1000 Chem Pert
Set type: genes differentially expressed after treatment with a drug or compound
Resource: https://clue.io/

Up-regulated or higher (96):
CNOT3, DDX60, RHOV, AKT3, ZPBP, HSPH1, CDC40, C11orf71, CCHCR1, EDA, TMEM267, PLXNA1, EN1, ZNF839, APBA1, CDK13, UBE2C, DIAPH2-AS1, UBE3B, ADAM19, CNOT8, AMDHD2, RFPL2, ATP6V0E1, BMP10,
COPS8, IFNA2, CEP164, HSP90B1, UBQLN2, IGHM, ARHGAP35, ATP2B3, RAB11B, ARIH1, DNAJC15, ZRSR2, ZNF84, DHRS7, ZNHIT1, IL17RC, WNT6, CENPN, LAMA4, C6orf62, BAP1, AP2S1, ADAMTS7, ANXA11, PDE4DIP,
DICER1, RAB11FIP2, CPN2, IFI44L, C1orf35, ZNF586, PCM1, ANKRD36BP2, FKBP2, FXR1, SSTR3, HEMK1, ABCE1, FAM120A, APOOL, SLC14A2, PRCP, EPOR, ATP2B2, FSHB, PTPRF, CASP6, RPL18, AAMDC, CYP51A1,
ADD3, LRRC15, CHD1L, CCDC59, ASGR2, PODNL1, HCG4B, CLDN15, ZP2, CRTC1, CORO1A, SLC22A1, PHGDH, ZNRF4, ITCH, ATP6V0C, CDK10, AKAP13, TIMELESS, ACSL5, DERA

Down-regulated or lower (58):
- PPP6R1 (protein phosphatase 6 regulatory subunit 1)
- ADGRE5 (adhesion G protein-coupled receptor E5)
- CPA2 (carboxypeptidase A2)
- NRIP2 (nuclear receptor interacting protein 2)
- NPHS2 (NPHS2 stomatin family member, podocin)
- CDC25B (cell division cycle 25B)
- COX7C (cytochrome c oxidase subunit 7C)
- NPR2 (natriuretic peptide receptor 2)
- ILF3 (interleukin enhancer binding factor 3)
- CTRB2 (chymotrypsinogen B2)
- EAF2 (ELL associated factor 2)
- LLPH (LLP homolog, long-term synaptic facilitation factor)
- CTTN (cortactin)
- CNOT6 (CCR4-NOT transcription complex subunit 6)
- RPAIN (RPA interacting protein)
- ACOT9 (acyl-CoA thioesterase 9)
- DTNA (dystrobrevin alpha)
- CUL9 (cullin 9)
- XK (X-linked Kx blood group antigen, Kell and VPS13A binding protein)
- ADAR (adenosine deaminase RNA specific)
- NRIP3 (nuclear receptor interacting protein 3)
- IGHM (immunoglobulin heavy constant mu)
- IRF5 (interferon regulatory factor 5)
- NPHS1 (NPHS1 adhesion molecule, nephrin)
- ADAM28 (ADAM metallopeptidase domain 28)
- PTPN13 (protein tyrosine phosphatase non-receptor type 13)
- YRDC (yrdC N6-threonylcarbamoyltransferase domain containing)
- ZFAND5 (zinc finger AN1-type containing 5)
- SYNRG (synergin gamma)
- CASP1 (caspase 1)
- CRIPT (CXXC repeat containing interactor of PDZ3 domain)
- CDC42BPA (CDC42 binding protein kinase alpha)
- PPIC (peptidylprolyl isomerase C)
- IQCH (IQ motif containing H)
- DPP3 (dipeptidyl peptidase 3)
- GNPDA1 (glucosamine-6-phosphate deaminase 1)
- IL16 (interleukin 16)
- PLD1 (phospholipase D1)
- POU4F2 (POU class 4 homeobox 2)
- KCNQ3 (potassium voltage-gated channel subfamily Q member 3)
- TBPL1 (TATA-box binding protein like 1)
- AP3S2 (adaptor related protein complex 3 subunit sigma 2)
- COLGALT2 (collagen beta(1-O)galactosyltransferase 2)
- CA14 (carbonic anhydrase 14)
- FOXD2 (forkhead box D2)
- MBD3 (methyl-CpG binding domain protein 3)
- IDUA (alpha-L-iduronidase)
- P2RY2 (purinergic receptor P2Y2)
- ENTPD4 (ectonucleoside triphosphate diphosphohydrolase 4)
- NRXN2 (neurexin 2)
- ARL4C (ARF like GTPase 4C)
- PPID (peptidylprolyl isomerase D)
- PSG1 (pregnancy specific beta-1-glycoprotein 1)
- HGF (hepatocyte growth factor)
- PPP1CA (protein phosphatase 1 catalytic subunit alpha)
- PPIB (peptidylprolyl isomerase B)
- AP2S1 (adaptor related protein complex 2 subunit sigma 1)
- ERLIN1 (ER lipid raft associated 1)
